Set: GSK1059615_NCI-H1573
Species: Homo sapiens
Database: Harmonizome dataset Tahoe Therapeutics Tahoe 100M Perturbation Atlas
Description: GSK1059615 perturbation in NCI-H1573 cell line (Tahoe Therapeutics)
Set type: drug perturbation
Association: gene-drug perturbation associations by differential expression of gene following drug perturbation
Measurement: gene expression by RNA-seq

Increased expression (100):
- CEMIP (cell migration inducing hyaluronidase 1)
- GAPDH (glyceraldehyde-3-phosphate dehydrogenase)
- EGFR (epidermal growth factor receptor)
- PDE4D (phosphodiesterase 4D)
- FNDC3B (fibronectin type III domain containing 3B)
- HERC4 (HECT and RLD domain containing E3 ubiquitin protein ligase 4)
- HSP90AA1 (heat shock protein 90 alpha family class A member 1)
- CXCL8 (C-X-C motif chemokine ligand 8)
- HSP90B1 (heat shock protein 90 beta family member 1)
- CPE (carboxypeptidase E)
- GRB10 (growth factor receptor bound protein 10)
- PTPRM (protein tyrosine phosphatase receptor type M)
- ARIH1 (ariadne RBR E3 ubiquitin protein ligase 1)
- PTMA (prothymosin alpha)
- KCNMA1 (potassium calcium-activated channel subfamily M alpha 1)
- PABPC1 (poly(A) binding protein cytoplasmic 1)
- INTS6 (integrator complex subunit 6)
- ENO1 (enolase 1)
- PITPNC1 (phosphatidylinositol transfer protein cytoplasmic 1)
- TMSB10 (thymosin beta 10)
- MCL1 (MCL1 apoptosis regulator, BCL2 family member)
- THSD4 (thrombospondin type 1 domain containing 4)
- EGR1 (early growth response 1)
- MAP7 (microtubule associated protein 7)
- CAV2 (caveolin 2)
- HSP90AB1 (heat shock protein 90 alpha family class B member 1)
- SQSTM1 (sequestosome 1)
- AKAP12 (A-kinase anchoring protein 12)
- NFKBIA (NFKB inhibitor alpha)
- MSN (moesin)
- TANC2 (tetratricopeptide repeat, ankyrin repeat and coiled-coil containing 2)
- PCBP2 (poly(rC) binding protein 2)
- PHLDA1 (pleckstrin homology like domain family A member 1)
- CEACAM6 (CEA cell adhesion molecule 6)
- SMAD3 (SMAD family member 3)
- MACF1 (microtubule actin crosslinking factor 1)
- BTG1 (BTG anti-proliferation factor 1)
- SVIL (supervillin)
- RPLP1 (ribosomal protein lateral stalk subunit P1)
- GULP1 (GULP PTB domain containing engulfment adaptor 1)
- KTN1 (kinectin 1)
- RPL37 (ribosomal protein L37)
- RPS12 (ribosomal protein S12)
- LIMCH1 (LIM and calponin homology domains 1)
- IMMP2L (inner mitochondrial membrane peptidase subunit 2)
- HIVEP2 (HIVEP zinc finger 2)
- SPIRE1 (spire type actin nucleation factor 1)
- APLP2 (amyloid beta precursor like protein 2)
- SLCO4A1 (solute carrier organic anion transporter family member 4A1)
- RPS6 (ribosomal protein S6)
- RPS8 (ribosomal protein S8)
- FOS (Fos proto-oncogene, AP-1 transcription factor subunit)
- KRT7 (keratin 7)
- ZSWIM6 (zinc finger SWIM-type containing 6)
- FAM13A (family with sequence similarity 13 member A)
- S100A10 (S100 calcium binding protein A10)
- HSPA8 (heat shock protein family A (Hsp70) member 8)
- FNIP1 (folliculin interacting protein 1)
- DOCK4 (dedicator of cytokinesis 4)
- VEGFA (vascular endothelial growth factor A)
- RPL37A (ribosomal protein L37a)
- HOMER1 (homer scaffold protein 1)
- PDE8A (phosphodiesterase 8A)
- GPC5 (glypican 5)
- RPS3 (ribosomal protein S3)
- JUN (Jun proto-oncogene, AP-1 transcription factor subunit)
- P4HB (prolyl 4-hydroxylase subunit beta)
- SLK (STE20 like kinase)
- GBE1 (1,4-alpha-glucan branching enzyme 1)
- ARHGAP26 (Rho GTPase activating protein 26)
- BRD2 (bromodomain containing 2)
- POTEF (POTE ankyrin domain family member F)
- RPS2 (ribosomal protein S2)
- SOD2 (superoxide dismutase 2)
- IRS2 (insulin receptor substrate 2)
- RPL35A (ribosomal protein L35a)
- PSD3 (pleckstrin and Sec7 domain containing 3)
- CUX1 (cut like homeobox 1)
- IGFBP3 (insulin like growth factor binding protein 3)
- RPS25 (ribosomal protein S25)
- PKM (pyruvate kinase M1/2)
- CAPZA2 (capping actin protein of muscle Z-line subunit alpha 2)
- FOSB (FosB proto-oncogene, AP-1 transcription factor subunit)
- EPS8 (EGFR pathway substrate 8, signaling adaptor)
- CEACAM5 (CEA cell adhesion molecule 5)
- MED13L (mediator complex subunit 13L)
- ESYT2 (extended synaptotagmin 2)
- PPP1R15A (protein phosphatase 1 regulatory subunit 15A)
- FAM107B (family with sequence similarity 107 member B)
- WWOX (WW domain containing oxidoreductase)
- SMOC1 (SPARC related modular calcium binding 1)
- RPS17 (ribosomal protein S17)
- PTPRJ (protein tyrosine phosphatase receptor type J)
- NR3C1 (nuclear receptor subfamily 3 group C member 1)
- GOLGB1 (golgin B1)
- LMO7 (LIM domain 7)
- VPS13C (vacuolar protein sorting 13 homolog C)
- NFKB1 (nuclear factor kappa B subunit 1)
- CCNG2 (cyclin G2)
- ATF6 (activating transcription factor 6)

Decreased expression (100):
ERO1A, TXNRD1, OSMR, LAMA4, LAMC2, NAMPT, TBC1D22A, PTGS2, H1-0, MKI67, CES1, TMTC2, AHNAK, BRWD3, BRWD1, PGK1, TOP1, ASPH, SRGAP1, STAT1, TES, DOCK5, ZC3H11A, GM2A, AGO2,
HDLBP, MCTP1, ELL2, NABP1, NGLY1, PATJ, RUNX1, LAMB3, GSK3B, SEMA4B, BLZF1, NPC1, ABLIM1, BMAL2, VCL, SCLT1, PPFIA1, HSPA5, EFNA5, TPTEP2-CSNK1E, SEPTIN10, ITGB1, SHANK2, ECT2, OGA,
ST14, UBE2D3, ZFAND6, PJA2, ANKRD10, PRRC2C, ITFG1, WDR45B, MGAT4C, ASH1L, FRY, MT2A, RICTOR, STRN3, SCEL, KDM3A, MYL12A, RASA2, SENP5, RNF169, ANKHD1, MARF1, TRIM56, RTN4, ARL6IP1,
ARL5B, ANXA2, SLTM, MGST1, ADGRF1, ROBO1, RBPJ, PTPN12, KIAA0232, BIRC6, LGALS12, NSUN6, SYAP1, DDX17, TLK1, TRAPPC9, NDE1, FRMD4B, MYO1B, ANKLE2, HNRNPU, DDX5, ZMYM2, NPTN, KIAA1328
